Sapanisertib_SW 1088
Homo sapiens, Harmonizome dataset Tahoe Therapeutics Tahoe 100M Perturbation Atlas

Sapanisertib perturbation in SW 1088 cell line (Tahoe Therapeutics)

Set type: drug perturbation
Association: gene-drug perturbation associations by differential expression of gene following drug perturbation
Measurement: gene expression by RNA-seq

Increased expression (100):
- MT2A (metallothionein 2A)
- NDRG1 (N-myc downstream regulated 1)
- NRXN3 (neurexin 3)
- FTH1 (ferritin heavy chain 1)
- ARRDC3 (arrestin domain containing 3)
- ERO1A (endoplasmic reticulum oxidoreductase 1 alpha)
- FAM13A (family with sequence similarity 13 member A)
- KMT2E (lysine methyltransferase 2E (inactive))
- HYCC1 (hyccin PI4KA lipid kinase complex subunit 1)
- COL6A3 (collagen type VI alpha 3 chain)
- SERPINE1 (serpin family E member 1)
- NFAT5 (nuclear factor of activated T cells 5)
- FNDC3B (fibronectin type III domain containing 3B)
- ELL2 (elongation factor for RNA polymerase II 2)
- ZNF292 (zinc finger protein 292)
- ARB2A (ARB2 cotranscriptional regulator A)
- RICTOR (RPTOR independent companion of MTOR complex 2)
- RLF (RLF zinc finger)
- SLC2A3 (solute carrier family 2 member 3)
- SMAD3 (SMAD family member 3)
- NEDD4L (NEDD4 like E3 ubiquitin protein ligase)
- MEF2A (myocyte enhancer factor 2A)
- UGCG (UDP-glucose ceramide glucosyltransferase)
- PCBP2 (poly(rC) binding protein 2)
- SNX13 (sorting nexin 13)
- ZNF638 (zinc finger protein 638)
- WASF2 (WASP family member 2)
- MARCHF6 (membrane associated ring-CH-type finger 6)
- EEF2 (eukaryotic translation elongation factor 2)
- ESYT2 (extended synaptotagmin 2)
- THBS1 (thrombospondin 1)
- HNRNPA1 (heterogeneous nuclear ribonucleoprotein A1)
- GOLGA4 (golgin A4)
- ZNF148 (zinc finger protein 148)
- AKAP9 (A-kinase anchoring protein 9)
- AP2B1 (adaptor related protein complex 2 subunit beta 1)
- RIOK3 (RIO kinase 3)
- NFKBIA (NFKB inhibitor alpha)
- HIVEP2 (HIVEP zinc finger 2)
- RACK1 (receptor for activated C kinase 1)
- RUNX1 (RUNX family transcription factor 1)
- PUM1 (pumilio RNA binding family member 1)
- RNF24 (ring finger protein 24)
- CAPZA2 (capping actin protein of muscle Z-line subunit alpha 2)
- HUWE1 (HECT, UBA and WWE domain containing E3 ubiquitin protein ligase 1)
- ZNF654 (zinc finger protein 654)
- COPA (coat protein complex I subunit alpha)
- FAM107B (family with sequence similarity 107 member B)
- RYBP (RING1 and YY1 binding protein)
- LUC7L3 (LUC7 like 3 pre-mRNA splicing factor)
- PDXDC1 (pyridoxal dependent decarboxylase domain containing 1)
- ETS1 (ETS proto-oncogene 1, transcription factor)
- RNF145 (ring finger protein 145)
- SPOCK1 (SPARC (osteonectin), cwcv and kazal like domains proteoglycan 1)
- CD109 (CD109 molecule)
- BHLHE40 (basic helix-loop-helix family member e40)
- ARHGAP35 (Rho GTPase activating protein 35)
- SSBP2 (single stranded DNA binding protein 2)
- DKK3 (dickkopf Wnt signaling pathway inhibitor 3)
- SHB (SH2 domain containing adaptor protein B)
- NR3C1 (nuclear receptor subfamily 3 group C member 1)
- SFXN1 (sideroflexin 1)
- LOC112694756 (uncharaterized LOC112694756)
- GPBP1 (GC-rich promoter binding protein 1)
- FNDC3A (fibronectin type III domain containing 3A)
- CADM1 (cell adhesion molecule 1)
- NF1 (neurofibromin 1)
- RPL28 (ribosomal protein L28)
- SEPTIN9 (septin 9)
- PTPN14 (protein tyrosine phosphatase non-receptor type 14)
- TNKS (tankyrase)
- PAG1 (phosphoprotein membrane anchor with glycosphingolipid microdomains 1)
- CTNNB1 (catenin beta 1)
- TNIP1 (TNFAIP3 interacting protein 1)
- ITPR3 (inositol 1,4,5-trisphosphate receptor type 3)
- NUBPL (NUBP iron-sulfur cluster assembly factor, mitochondrial)
- YBX1 (Y-box binding protein 1)
- PELI1 (pellino E3 ubiquitin protein ligase 1)
- RAB8B (RAB8B, member RAS oncogene family)
- NME7 (NME/NM23 family member 7)
- FHIP1A (FHF complex subunit HOOK interacting protein 1A)
- CYLD (CYLD lysine 63 deubiquitinase)
- ARIH1 (ariadne RBR E3 ubiquitin protein ligase 1)
- TXNIP (thioredoxin interacting protein)
- FRMD6 (FERM domain containing 6)
- RBPJ (recombination signal binding protein for immunoglobulin kappa J region)
- EP300 (EP300 lysine acetyltransferase)
- UBN2 (ubinuclein 2)
- L1CAM (L1 cell adhesion molecule)
- HNRNPDL (heterogeneous nuclear ribonucleoprotein D like)
- RAB22A (RAB22A, member RAS oncogene family)
- ZCCHC7 (zinc finger CCHC-type containing 7)
- MYADM (myeloid associated differentiation marker)
- KIF1B (kinesin family member 1B)
- DENND5A (DENN domain containing 5A)
- RPL37A (ribosomal protein L37a)
- ZMIZ1 (zinc finger MIZ-type containing 1)
- ZC3HAV1 (zinc finger CCCH-type containing, antiviral 1)
- AHR (aryl hydrocarbon receptor)
- ARID4B (AT-rich interaction domain 4B)

Decreased expression (100):
IGFBP3 FN1 HSPA5 SERPINE2 TGFBI TIMP3 CDH13 COL1A1 TPM4 VCL CXCL8 TMSB10 COL1A2 HLA-B HSP90B1 TMEM158 F3 AHNAK PSD3 ENO1 KAZN CALU LOXL2 HLA-C POTEF
PDIA4 ACTG1 P4HA2 ZMYND8 EXT1 PRSS23 PLOD2 TENT5A AKAP12 MACF1 PDLIM5 CALD1 CYP1B1 HNRNPA2B1 STC1 TMSB4X RAD51B TFPI2 ASPH PTMA OXR1 SDC4 TNNC1 COL3A1 PDIA6
ABL2 EGFR IGFBP5 TFPI MAP4 LAMB1 CLIC4 SPARC DCBLD2 PALLD COL5A1 MAP1B PGK1 YWHAB AKR1B1 TPM1 SLC38A2 VIM LIMS1 ARHGAP24 GRB10 RBMS3 IGFBP7 RAB1A NABP1
NAV1 TUBA1B PDIA3 BMPR2 SEMA3A LOX SOX5 TAX1BP1 CALR RABGEF1 NRP1 TUBB MYL12A B2M KCNE4 CKAP4 HMGA2 RTN4 CANX FBN1 CAVIN1 ITGB1 FBXO11 GLS2 RPS6KA3
